CPC008 A375 6H-kuc104487 kuc104487n-10.0
Homo sapiens, Enrichr library LINCS L1000 Chem Pert

Set type: genes differentially expressed after treatment with a drug or compound
Resource: https://clue.io/

Up-regulated or higher (25):
DICER1, KAZN, ADRA1A, PMP22, RNPS1, RETREG2, PKLR, BHLHE40, ATXN7L1, CIB2, AURKA, IGHM, ITGB3, AGRN, DUSP7, GCAT, IMPG1, HSPH1, RASA1, EPS8, NPBWR2, NFIB, CTDP1, MELK, IL16

Down-regulated or lower (13):
- AMDHD2 (amidohydrolase domain containing 2)
- ATP2A3 (ATPase sarcoplasmic/endoplasmic reticulum Ca2+ transporting 3)
- ATG3 (autophagy related 3)
- DSP (desmoplakin)
- SEC23A (SEC23 homolog A, COPII component)
- DR1 (down-regulator of transcription 1)
- CACNB1 (calcium voltage-gated channel auxiliary subunit beta 1)
- ELK4 (ETS transcription factor ELK4)
- COPS8 (COP9 signalosome subunit 8)
- ARAP2 (ArfGAP with RhoGAP domain, ankyrin repeat and PH domain 2)
- CTNNAL1 (catenin alpha like 1)
- PRKCI (protein kinase C iota)
- APPBP2 (amyloid beta precursor protein binding protein 2)
